# CA4

Organism: Homo sapiens
Source: Enrichr library LINCS L1000 CRISPR KO Consensus Sigs
Set type: genes differentially expressed after knockdown, knockout, mutation or overexpression of the named gene
Resource: https://maayanlab.cloud/sigcom-lincs/#/Download

Up-regulated or higher (245):
CTSO, CCNA2, SPTSSA, ELOVL6, FZD5, NMU, DUT, FKBP1B, NFIB, DMAC2L, KIF18B, SCNN1A, CD320, NQO2, GNAL, ASH2L, PSRC1, PCCB, RAB25, CDC7, RNASE2, PSIP1, IDH2, PRDX2, NEK2,
AKAP7, RAD51AP1, TMSB15A, PHB2, ICMT, MSMO1, ADIRF, FBXO3, DHCR24, RXRA, FGL2, CENPU, DLGAP5, SERINC5, MSMB, LSM2, ID4, NRN1, GINS1, ASRGL1, YEATS4, GGH, CLGN, TRMT5, BIRC5,
NUP85, SIRT3, CD9, NPTX2, B4GAT1, TCFL5, LIG1, CBR3, CKB, DCXR, RAB20, PIN1, PER3, TSPAN6, FANCL, MANSC1, SFTPC, HOXC6, ERI2, CSGALNACT1, SELENOW, ZNF443, SLC2A4RG, LIPT1, DDHD2,
KCND3, ENC1, OLFM1, SSBP2, FCER1A, PLN, C7, ALDH3A2, LGR5, BEX1, CD2, BPHL, ST6GAL1, CST3, FADS1, AURKA, DFFB, HSD11B1, STEAP1, HBB, NPY, SORD, THAP12, POLE2, EIF4E,
METRN, NPAT, OIP5, KIF15, SPC25, THYN1, APIP, CKAP2, LTBP3, OLFM4, SDHAF3, RTN1, CCL5, FBXO5, RPS4Y1, ZCCHC10, IL27RA, SLC37A4, HMGB1, HMGN5, GLUL, CBR4, CYP39A1, DBF4, DDOST,
ARG1, GRAMD1C, NRGN, ALDH2, SLC27A2, EIF1AY, CSTF2T, PRF1, FBP1, CCNF, IMPA2, MNDA, PCP4, TPSAB1, MFHAS1, KIF20A, LTBP1, ECI2, YPEL1, NAAA, CPVL, FGFR3, HS2ST1, DACH1, SPAG4,
HMGB3, ACAT2, OGFOD3, PRKCB, RDH11, CEBPA, SEPHS1, NUDT11, ZBTB18, CCNB2, MCM6, RMI1, LYZ, GLO1, LEPR, TMEM106B, ITGB3BP, PCCA, AKR7A2, INSIG1, FASN, AKR7A3, NTS, DIRAS3, HPF1,
AMACR, APMAP, RNFT2, FADS2, HS3ST1, TSPAN8, NUSAP1, BCL11B, TARP, KRAS, PTCH1, LDAH, RPA3, EFCAB11, ENPP4, HELLS, KDM5D, RPS6KC1, LBR, CCND2, ACTL6A, ASF1A, WNT5A, HADH, UBR7,
PGAP1, SAXO6, RXYLT1, NEIL3, KLHL23, LANCL1, PPP3CA, SLC44A4, TM7SF2, DPYSL2, RNASEH2A, ADO, CRLF1, GCA, SLC19A1, SORBS1, PPA2, AGR2, PIMREG, AMD1, ARL3, ZNF184, ENO2, CRIP2, KYAT3,
PRIM1, ANGEL2, CDKN2C, TOR3A, DEGS1, GANAB, NCAPD3, LMO4, COCH, DCAF11, MYB, SYNE2, TPSB2, SYBU, PSPH, FLOT2, MYCN, DTL, GATM, GPSM2

Down-regulated or lower (242):
CRYAB, SWAP70, MYL2, CD79B, TIMM22, TNIP1, MX2, PSG5, RBMS1, EGFL6, ADAMTS5, ISG15, NT5E, TM4SF1, MYC, UBE2L6, MX1, IFI27, CDV3, CHAC1, DNAJB2, RGCC, EGR1, IFIT3, CA12,
UPK1B, ETFB, SP110, STAP1, FNDC3B, SASH1, TRAF3IP2, OAS2, HSPA2, MFAP5, RELB, ASS1, MYO1B, ATF3, TNFRSF12A, ABHD4, EPS8L2, FBN2, RRAGD, SCGB2A2, HSPA6, KRT7, AREG, ATP6V1D, ABLIM1,
PMAIP1, VEGFC, PARP12, CD163, MAGEA6, CLTB, SGK1, SAT1, IFIT1, CTSL, CXCL8, MGLL, OAS1, MME, SLC6A14, GNAS, CDKN1A, HMOX1, IFI44L, IKBKE, GPNMB, DLC1, FTH1, IL32, MYOF,
ANXA1, DIPK1A, SQSTM1, THBS1, SNAI2, TFRC, COL15A1, PODXL, FN1, INPP4B, KRT17, NUPR1, GBP2, FGB, MXRA5, PERP, MITF, JMJD6, KRT81, SERPINB2, PLXNC1, SPINK1, DDX21, NPC1, NRCAM,
MAGEA3, SCGB1D2, TNNC1, ACTA1, PALLD, LY96, TAX1BP3, SCD5, SCGB2A1, CKM, KLF6, RND3, MAFF, PXDN, MMP1, OAS3, ALDH1A1, SIK1, SAMD4A, NFKBIA, CD55, IER5, ARMCX3, RHOBTB3, TMEM140,
C1S, STC2, CHIC2, HSPA1A, DKK1, SOX4, KRT5, DST, SPRR3, RGS4, ZNF395, VNN1, RSAD2, HSPH1, LXN, DDIT3, CRABP2, IL6, MYBPC1, CSRP3, TTN, ADM, HSPB8, CRABP1, KLF4,
GADD45A, CLCA4, TFPI2, PPP1R15A, CLEC2B, XAF1, TCTA, FABP4, POSTN, SGCE, AKAP9, LHFPL2, TRIM22, GEM, SMAD3, TNFRSF10B, SLC2A5, IFIT2, CCN2, MYL1, MBP, GABRP, AIM2, MET, EEF1A2,
KLHL41, IFI44, KLK10, ECM1, CIAO2B, TNFRSF11B, FHL2, LGALS3BP, PLK2, SLC38A1, ZFP36, HERC6, MVP, GCNT3, KRT23, PEG10, THBS2, CYTH1, RGS13, KRT14, OLFML2A, FAP, MARCKS, SLN, TIPARP,
TRANK1, AMIGO2, RFTN1, VEGFA, ZFAND5, CCNL1, RHCG, OXTR, MTUS1, CAPN3, PRSS23, PTHLH, AHNAK2, AKR1B10, HBEGF, MALL, FGF9, ATP6V1H, DSP, GPRC5A, POLD4, CCN1, IFI16, MBD2, GRAMD2B,
SERPINE1, IFI6, HEG1, SAMD9, SLPI, AMOTL2, RGS2, LAMB3, STC1, HSPB1, MAP1LC3B, EMP1, ATP6V0E1, C3, ISG20, SP100, BAMBI
